Rhinovirus Infection Stronger Baseline GSE97668 1
Homo sapiens, Enrichr library RNAseq Automatic GEO Signatures Human

Study: GSE97668
Set type: genes differentially expressed between conditions of a GEO RNA-seq study

Up-regulated or higher (250):
IRS2, CST1, HDC, MTCO1P22, HRH4, CXCL16, FRMD4B, MAP3K8, SLC9B2, P2RX1, PPP2CA, NRARP, ELOVL5, ERO1A, ANXA5, ITPRIPL2, JOSD1, FGFBP1, BCAT1, PTPN12, RGPD1, DUSP5, LGALS7B, AC004556.1, STK17B,
HRH1, INSIG1, IL33R, SERPINB1, KATNBL1, PLS3, AMD1, C11orf21, B4GALT1, CXCL6, MYADM, IL1RN, TMPRSS2, BMAL2, PTAFR, RP11-756P10.3, CTSV, KLF6, CDC42EP1, TIMP2, FEM1C, FOXA3, BCL10, TOR1AIP2, PTEN,
CCR3, EPHA4, GGT5, RMND5A, CCL26, ITLN1, GAPT, RAP2C, ANXA1, AC022182.2, CDH26, SLC45A4, IL1R1, H3-3B, SLC38A5, CD44, CEP72, ABLIM3, TRPM6, MCL1, EMP1, CMYA5, ABHD4, MATK, SEMA7A,
TGFBR2, SLC2A6, MRC1, STOM, CIT, LRRC8D, MYH9, RAP2B, LRRC37A4P, CYP27C1, VCL, LRRC4, PROSER2, RAB44, CORO1C, ETS2, DSE, TNFAIP3, CAP1, NR4A2, SH2D1B, GNA13, CPA4, MCU, SLC17A5,
NTN4, FOSL1, RAB31, SERPINB2, UNC93B2, ST18, ETF1, ALDH1A3, SLC6A14, VPS4B, FLT1, NLGN4X, ABO, TRIB1, HK3, SERPINB10, MS4A2, S100A2, RGS1, EXOC3, RYBP, FOSL2, AGPS, LDHA, CTSC,
RIPK2, FAR1, PNPLA1, NEDD9, EGR2, OSMR, ANXA4, ZDHHC7, GGH, CISH, ME1, TPSB2, CSTB, GPR183, DNAH17, ANO1, GCNT3, CAPN14, HS3ST4, TMEM184B, KLF4, PGM2, LRRC8A, GPCPD1, SEC14L1,
ZBED2, MACC1, SERPINB4, P2RY14, KCTD20, KLF10, STK17A, LGALSL, BTK, SLC20A1, ADGRE1, HRK, UPK1B, DNTTIP2, SERPINB13, CD1C, ARL5B, SLCO3A1, NUP58, KIAA0513, RAB11FIP1, WASF2, TGFA, GALNT1, FPR3,
CD1E, AREG, SLC9A3, ARHGAP15, NR4A1, PPCDC, FA2H, CPM, ADAMTS9, HSPB8, P2RY6, TRIM16, MIDN, SLC5A5, SLC17A9, RNF19B, GPRC5A, S100A10, ERMN, SERPINB8, HS3ST1, SRF, FETUB, PCSK6, TMEM204,
PPP4R1, CD200R1, LDLR, KRT6A, BIRC3, USP48, TPSAB1, TMEM273, SCEL, CEMIP, PIK3R6, ADAM9, SP1, ARFGAP3, CLEC12A, IRF4, PRMT2IP, KRT24, YWHAZ, CHP1, SBDS, SACK1D, CD274, MTCO1P2, GATA2,
RAB21, TENT5B, TMEM176A, KRT80, ZFAND6, ACKR2, LBH, GJB2, CD55, ST6GAL1, ACTR3, CPA3, HK2, ABI1, PTGS1, KRT23, LGALS2, GALNT5, SERPINB3, HS3ST3B1, CCL22, UGCG, BNIP2, SLC26A2, TPM4

Down-regulated or lower (250):
AAMP, ABCC3, AC012358.4, ACCS, ACOX2, ACSF2, ACSS3, ADH1A, ADH1C, AGA, AGBL5, AK1, AKR1C3, ALDH2, ALDH3A1, ALDH3B2, ALDH5A1, ALDH7A1, AP4M1, APEX1, APLP2, APOD, AQP6, AR, ARHGEF16,
ASB13, ASL, ASRGL1, ATP6V0E2, BEST3, BEX4, BRD8, BRF1, C1orf115, C1orf21, CA12, CACNA1D, CACNA2D2, CBR1, CCAR2, CCBE1, CCDC80, CCHCR1, CCT6B, CFAP410, CFAP97D1, CHKA, CNTROB, COQ8A, CRACR2B,
CRIPTO, CTD-2521M24.4, CTIF, CTSK, CYP26B1, CYP2D6, CYP2J2, CYP4B1, CYP4F12, D2HGDH, DCAF8, DCN, DCST1, DEGS2, DEPTOR, DHRS1, DLG2, DMAP1, DPP7, DTX4, DYNLL2, ECHDC2, EFEMP1, EHHADH, EIF4EBP3,
ELAPOR2, ELMOD3, ENC1, ENDOV, ENGASE, EPAS1, EPB41L1, EPDR1, EPHX1, ERGIC3, ERICH5, ERLIN2, F2R, FAAP20, FABP5, FAM107A, FAM3D, FBXO44, FCSK, FDX1, FECH, FGF20, FKBP9, FMO5, FOXRED1,
FRG1HP, GALNT13, GFM1, GLDN, GOLT1A, GPT, GPT2, GPX3, GRIK2, GSTA2, GSTA4, GSTA9P, GSTT1, HEXIM2, HLF, HMGCS2, HSD11B2, IDSP1, IL17RC, ING5, KIFC2, KLHDC2, LRIG3, LRRC17, LRRC26,
MAN1B1, MAN1C1, MAN2C1, MDFIC, MEI4, MEIS1, MMRN2, MPHOSPH10, MPP7, MRPL23, MXD4, MYBBP1A, NAGLU, NDUFS8, NDUFV1, NEURL3, NUCB2, NUDT16, NUP93, ORMDL3, OSBPL9, OVGP1, OXCT1, P3H3, PABPC1P4,
PACS2, PAPPA, PCGF2, PCYOX1L, PDGFC, PDHB, PEX5, PFAS, PFKM, PGPEP1, PIK3IP1, PKIB, PLTP, POLA2, POLRMT, POMT1, POR, PRDX6, PRKAG2, PRPF31, PRR15L, PSCA, PSEN2, PTGFR, QDPR,
RAB37, RAP1GAP, RBP1, RHOBTB3, RHOT2, RITA1, RMDN3, RNF150, RNFT2, ROCK1P1, RORC, RP1-152L7.5, RP11-295K3.1, RP11-43F13.1, RPS6KL1, RTN4RL1, RUFY4, RYR2, S100A4, SCGB3A1, SDHA, SEPHS1, SH3GLB2, SHISA2, SIRT3,
SKIC8, SLC10A5, SLC28A2, SLC67A1, SMARCA1, SMIM10L2A, SNRNP70, SORD, SORD2P, SPATA20, SPIRE2, SSPN, SSRP1, ST6GALNAC6, STK11, SUGP2, SULT1C2, SUMF1, SYT7, TCEA2, TCEA3, TELO2, TFDP2, THYN1, TKFC,
TMCO5A, TMEM150C, TMEM220, TMEM38A, TP53BP1, TP53I11, TPD52L1, TPM2, TRAP1, TRIM13, TRIM68, TSKU, TUFM, TXNRD2, UBAC1, UGT2B15, UNC93B1, UPF3A, UROD, VARS2, VAV2, WTAPP1, ZNF215, ZNF625, ZNF682
